# Indacaterol (maleate)_PANC-1

Organism: Homo sapiens
Source: Harmonizome dataset Tahoe Therapeutics Tahoe 100M Perturbation Atlas
Set type: drug perturbation
Association: gene-drug perturbation associations by differential expression of gene following drug perturbation
Measurement: gene expression by RNA-seq

Indacaterol (maleate) perturbation in PANC-1 cell line (Tahoe Therapeutics)

Increased expression (100):
- SUPT5H (SPT5 homolog, DSIF elongation factor subunit)
- OGA (O-GlcNAcase)
- FMNL2 (formin like 2)
- SNX14 (sorting nexin 14)
- ZCCHC7 (zinc finger CCHC-type containing 7)
- SPAG9 (sperm associated antigen 9)
- B2M (beta-2-microglobulin)
- SUCO (SUN domain containing ossification factor)
- VCL (vinculin)
- FBL (fibrillarin rRNA 2'-O-methyltransferase)
- TRA2A (transformer 2 alpha homolog)
- TMEM41B (transmembrane protein 41B)
- PSMC4 (proteasome 26S subunit, ATPase 4)
- HSP90AB1 (heat shock protein 90 alpha family class B member 1)
- BIRC6 (baculoviral IAP repeat containing 6)
- ADAM17 (ADAM metallopeptidase domain 17)
- DDIT4 (DNA damage inducible transcript 4)
- WDR45B (WD repeat domain 45B)
- GARS1 (glycyl-tRNA synthetase 1)
- GCNT2 (glucosaminyl (N-acetyl) transferase 2 (I blood group))
- KDM3A (lysine demethylase 3A)
- COPA (coat protein complex I subunit alpha)
- DGKD (diacylglycerol kinase delta)
- TM9SF3 (transmembrane 9 superfamily member 3)
- SERPINE1 (serpin family E member 1)
- PGK1 (phosphoglycerate kinase 1)
- TAF1D (TATA-box binding protein associated factor, RNA polymerase I subunit D)
- USP3 (ubiquitin specific peptidase 3)
- CTDSPL2 (CTD small phosphatase like 2)
- GOLGA4 (golgin A4)
- UBA2 (ubiquitin like modifier activating enzyme 2)
- RNMT (RNA guanine-7 methyltransferase)
- SRP54 (signal recognition particle 54)
- SF3B2 (splicing factor 3b subunit 2)
- CTBP2 (C-terminal binding protein 2)
- PTPRJ (protein tyrosine phosphatase receptor type J)
- CNNM2 (cyclin and CBS domain divalent metal cation transport mediator 2)
- WDR43 (WD repeat domain 43)
- NUP58 (nucleoporin 58)
- DCAF13 (DDB1 and CUL4 associated factor 13)
- EEF2 (eukaryotic translation elongation factor 2)
- UTP6 (UTP6 small subunit processome component)
- TMSB4X (thymosin beta 4 X-linked)
- DENND5A (DENN domain containing 5A)
- PDGFA (platelet derived growth factor subunit A)
- EIF3A (eukaryotic translation initiation factor 3 subunit A)
- RAB1A (RAB1A, member RAS oncogene family)
- ATP13A3 (ATPase 13A3)
- ARF4 (ARF GTPase 4)
- SEC24A (SEC24 homolog A, COPII component)
- TPD52 (tumor protein D52)
- ADM (adrenomedullin)
- NOP58 (NOP58 ribonucleoprotein)
- FOXJ3 (forkhead box J3)
- CA8 (carbonic anhydrase 8 (inactive))
- TTC3 (tetratricopeptide repeat domain 3)
- PPP1R15A (protein phosphatase 1 regulatory subunit 15A)
- RB1CC1 (RB1 inducible coiled-coil 1)
- MYH9 (myosin heavy chain 9)
- SMG1 (SMG1 nonsense mediated mRNA decay associated PI3K related kinase)
- ELL2 (elongation factor for RNA polymerase II 2)
- TFG (trafficking from ER to golgi regulator)
- MARCHF6 (membrane associated ring-CH-type finger 6)
- TRPM7 (transient receptor potential cation channel subfamily M member 7)
- ESCO1 (establishment of sister chromatid cohesion N-acetyltransferase 1)
- EIF4B (eukaryotic translation initiation factor 4B)
- EIF3B (eukaryotic translation initiation factor 3 subunit B)
- JMJD1C (jumonji domain containing 1C)
- RPL14 (ribosomal protein L14)
- RLF (RLF zinc finger)
- SAFB2 (scaffold attachment factor B2)
- MATR3 (matrin 3)
- TBC1D23 (TBC1 domain family member 23)
- ESYT2 (extended synaptotagmin 2)
- PDE7A (phosphodiesterase 7A)
- UBE2O (ubiquitin conjugating enzyme E2 O)
- RAB6A (RAB6A, member RAS oncogene family)
- MLF1 (myeloid leukemia factor 1)
- MARK3 (microtubule affinity regulating kinase 3)
- CRY1 (cryptochrome circadian regulator 1)
- RPS6KA3 (ribosomal protein S6 kinase A3)
- ZMYM2 (zinc finger MYM-type containing 2)
- ELOVL5 (ELOVL fatty acid elongase 5)
- RASA3 (RAS p21 protein activator 3)
- DDIT3 (DNA damage inducible transcript 3)
- UBA6 (ubiquitin like modifier activating enzyme 6)
- EEPD1 (endonuclease/exonuclease/phosphatase family domain containing 1)
- CCNL1 (cyclin L1)
- BTAF1 (B-TFIID TATA-box binding protein associated factor 1)
- GADD45B (growth arrest and DNA damage inducible beta)
- EIF3E (eukaryotic translation initiation factor 3 subunit E)
- SYNCRIP (synaptotagmin binding cytoplasmic RNA interacting protein)
- EIF2AK3 (eukaryotic translation initiation factor 2 alpha kinase 3)
- AHDC1 (AT-hook DNA binding motif containing 1)
- BRD2 (bromodomain containing 2)
- MCL1 (MCL1 apoptosis regulator, BCL2 family member)
- ANLN (anillin, actin binding protein)
- RASSF8 (Ras association domain family member 8)
- LOC102724023 (glutamine amidotransferase class 1 domain containing 3B)
- RAB18 (RAB18, member RAS oncogene family)

Decreased expression (100):
RPS16, CD44, DST, AKAP12, SLC35F3, EGFR, ITGA2, CARD18, GAPDH, KCNQ5, ZNF780B, TBC1D8, ACTN4, ASPH, AHNAK, SAMD4B, THSD4, EIF4G2, VIM, PITPNC1, IMMP2L, PABPC1, ARHGAP29, EIF4G3, SDK1,
PHLDA1, MACF1, EXOC4, EHBP1, MAP1B, UBASH3B, VPS13B, ZBTB20, LOC112694756, SMYD3, LPP, UACA, PHF14, EFNA5, RASAL2, RABGAP1L, ASAP1, AP2B1, MYO9A, PTK2, DDAH1, WWTR1, PDIA3, SLC38A2, STXBP5,
UTRN, CENPF, SEMA3C, SFTPA2, ATXN1, ATRX, HSP90AA1, EEF1A1, FBXL17, MAML3, MTHFD1L, PTPN14, MBD5, AKT2, NF1, ATM, TNS3, RAD51B, PTPRK, BICD1, MAP3K10, ATP9B, OSMR, CD59, CDC42BPA,
PLEKHG2, ATG7, CTSD, FRMD5, RPLP1, MKI67, FER, DSTN, RPL11, DOCK1, HMGA1, NT5E, RNF213, SPIDR, LDHA, SRGAP1, PRSS23, HMGA2, SMAD3, ARID1B, DIAPH2, ATG10, POTEF, DOCK5, MYADM
